captopril-1988
Homo sapiens, Harmonizome dataset CMAP Signatures of Differentially Expressed Genes for Small Molecules

Set type: small molecule perturbation
Association: gene-small molecule associations by differential expression of gene following small molecule perturbation
Measurement: gene expression by microarray

Increased expression (98):
- ACBD3 (acyl-CoA binding domain containing 3)
- ACP3 (acid phosphatase 3)
- ACP6 (acid phosphatase 6, lysophosphatidic)
- ATG4B (autophagy related 4B cysteine peptidase)
- ATP6V0E1 (ATPase H+ transporting V0 subunit e1)
- CALM3 (calmodulin 3)
- CBY1 (chibby 1, beta catenin antagonist)
- CCR1 (C-C motif chemokine receptor 1)
- CDK10 (cyclin dependent kinase 10)
- CELF1 (CUGBP Elav-like family member 1)
- CHD3 (chromodomain helicase DNA binding protein 3)
- CLPTM1 (CLPTM1 regulator of GABA type A receptor forward trafficking)
- CMPK1 (cytidine/uridine monophosphate kinase 1)
- CRKL (CRK like proto-oncogene, adaptor protein)
- CYB561 (cytochrome b561)
- DKFZP434C153
- DPYSL2 (dihydropyrimidinase like 2)
- EEIG1 (estrogen-induced osteoclastogenesis regulator 1)
- ENC1 (ectodermal-neural cortex 1)
- FAM53B (family with sequence similarity 53 member B)
- FTO (FTO alpha-ketoglutarate dependent dioxygenase)
- GADD45B (growth arrest and DNA damage inducible beta)
- GALNT2 (polypeptide N-acetylgalactosaminyltransferase 2)
- GBA1LP (glucosylceramidase beta 1 like, pseudogene)
- GBF1 (golgi brefeldin A resistant guanine nucleotide exchange factor 1)
- GGCX (gamma-glutamyl carboxylase)
- GON4L (gon-4 like)
- HGF (hepatocyte growth factor)
- HP (haptoglobin)
- IGKV1D-13 (immunoglobulin kappa variable 1D-13)
- IMPACT (impact RWD domain protein)
- JAG1 (jagged canonical Notch ligand 1)
- KCNQ1 (potassium voltage-gated channel subfamily Q member 1)
- KHSRP (KH-type splicing regulatory protein)
- LMNA (lamin A/C)
- LPAR1 (lysophosphatidic acid receptor 1)
- LRCH4 (leucine rich repeats and calponin homology domain containing 4)
- LSM5 (LSM5 homolog, U6 small nuclear RNA and mRNA degradation associated)
- LUZP1 (leucine zipper protein 1)
- MAN1A1 (mannosidase alpha class 1A member 1)
- MAP2K7 (mitogen-activated protein kinase kinase 7)
- MAPK3 (mitogen-activated protein kinase 3)
- MEF2D (myocyte enhancer factor 2D)
- MLYCD (malonyl-CoA decarboxylase)
- MMP2 (matrix metallopeptidase 2)
- MTA1 (metastasis associated 1)
- MTMR6 (myotubularin related protein 6)
- MUM1
- NACA4P (NACA family member 4, pseudogene)
- NEK7 (NIMA related kinase 7)
- NFE2L1 (NFE2 like bZIP transcription factor 1)
- NOP14-AS1 (NOP14 antisense RNA 1)
- NR4A1 (nuclear receptor subfamily 4 group A member 1)
- ORAI2 (ORAI calcium release-activated calcium modulator 2)
- PCDH7 (protocadherin 7)
- PDCL (phosducin like)
- PIDD1 (p53-induced death domain protein 1)
- PLCD1 (phospholipase C delta 1)
- POLR2A (RNA polymerase II subunit A)
- PON2 (paraoxonase 2)
- PPM1F (protein phosphatase, Mg2+/Mn2+ dependent 1F)
- PPP1CB (protein phosphatase 1 catalytic subunit beta)
- PRRG1 (proline rich and Gla domain 1)
- PTGS2 (prostaglandin-endoperoxide synthase 2)
- PTMA (prothymosin alpha)
- PTPA (protein phosphatase 2 phosphatase activator)
- QKI (QKI, KH domain containing RNA binding)
- RAB3A (RAB3A, member RAS oncogene family)
- RAP1GAP (RAP1 GTPase activating protein)
- RPS11 (ribosomal protein S11)
- RREB1 (ras responsive element binding protein 1)
- RTN2 (reticulon 2)
- RUNX1 (RUNX family transcription factor 1)
- SBNO2 (strawberry notch homolog 2)
- SCYL3 (SCY1 like pseudokinase 3)
- SF3A2 (splicing factor 3a subunit 2)
- SFN (stratifin)
- SGSM3 (small G protein signaling modulator 3)
- SHROOM2 (shroom family member 2)
- SLC25A44 (solute carrier family 25 member 44)
- SLC4A7 (solute carrier family 4 member 7)
- SLIRP (SRA stem-loop interacting RNA binding protein)
- SMARCA5 (SNF2 related chromatin remodeling ATPase 5)
- SMC5 (structural maintenance of chromosomes 5)
- SPOCK2 (SPARC (osteonectin), cwcv and kazal like domains proteoglycan 2)
- SPTAN1 (spectrin alpha, non-erythrocytic 1)
- STX1A (syntaxin 1A)
- SUSD6 (sushi domain containing 6)
- TBC1D4 (TBC1 domain family member 4)
- TCF4 (transcription factor 4)
- TRAPPC10 (trafficking protein particle complex subunit 10)
- TUBA3C (tubulin alpha 3c)
- TUBB3 (tubulin beta 3 class III)
- TYW2 (tRNA wybutosine-synthesizing protein 2)
- VAC14 (VAC14 component of PIKFYVE complex)
- VPS13C (vacuolar protein sorting 13 homolog C)
- XAB2 (XPA binding protein 2)
- ZNF821 (zinc finger protein 821)

Decreased expression (99):
- ABHD17A (abhydrolase domain containing 17A, depalmitoylase)
- ABITRAM (actin binding transcription modulator)
- AIDA (axin interactor, dorsalization associated)
- ALDH18A1 (aldehyde dehydrogenase 18 family member A1)
- APH1A (aph-1A gamma-secretase subunit)
- ASCC3 (activating signal cointegrator 1 complex subunit 3)
- ATAD2 (ATPase family AAA domain containing 2)
- ATF6 (activating transcription factor 6)
- AZU1 (azurocidin 1)
- B4GALT2 (beta-1,4-galactosyltransferase 2)
- BCAP31 (B cell receptor associated protein 31)
- BSG (basigin (Ok blood group))
- C8orf33 (chromosome 8 open reading frame 33)
- CAPNS1 (calpain small subunit 1)
- CAPRIN1 (cell cycle associated protein 1)
- CCL2 (C-C motif chemokine ligand 2)
- CDC37 (cell division cycle 37, HSP90 cochaperone)
- CEP85 (centrosomal protein 85)
- CLDND1 (claudin domain containing 1)
- CLPB (ClpB family mitochondrial disaggregase)
- COQ9 (coenzyme Q9)
- CYBA (cytochrome b-245 alpha chain)
- CYC1 (cytochrome c1)
- DDA1 (DET1 and DDB1 associated 1)
- DEAF1 (DEAF1 transcription factor)
- DESI1 (desumoylating isopeptidase 1)
- DGLUCY (D-glutamate cyclase)
- DHX8 (DEAH-box helicase 8)
- EIF2S3 (eukaryotic translation initiation factor 2 subunit gamma)
- ERP29 (endoplasmic reticulum protein 29)
- FHL3 (four and a half LIM domains 3)
- FXYD5 (FXYD domain containing ion transport regulator 5)
- GDE1 (glycerophosphodiester phosphodiesterase 1)
- GOLGA8B (golgin A8 family member B)
- GSR (glutathione-disulfide reductase)
- GUSBP3 (GUSB pseudogene 3)
- GYS1 (glycogen synthase 1)
- H2BC12L (H2B clustered histone 12 like)
- HIRA (histone cell cycle regulator)
- HNRNPF (heterogeneous nuclear ribonucleoprotein F)
- HS1BP3 (HCLS1 binding protein 3)
- IRF2BP1 (interferon regulatory factor 2 binding protein 1)
- KIFC1 (kinesin family member C1)
- LCP1 (lymphocyte cytosolic protein 1)
- MAD1L1 (mitotic arrest deficient 1 like 1)
- MAGOH (mago homolog, exon junction complex subunit)
- MAN2A1 (mannosidase alpha class 2A member 1)
- MECR (mitochondrial trans-2-enoyl-CoA reductase)
- MLF2 (myeloid leukemia factor 2)
- MPP3 (MAGUK p55 scaffold protein 3)
- MRPS15 (mitochondrial ribosomal protein S15)
- NELFCD (negative elongation factor complex member C/D)
- NIPSNAP2 (nipsnap homolog 2)
- NMD3 (NMD3 ribosome export adaptor)
- NME6 (NME/NM23 nucleoside diphosphate kinase 6)
- P2RX1 (purinergic receptor P2X 1)
- P2RX4 (purinergic receptor P2X 4)
- PCBD1 (pterin-4 alpha-carbinolamine dehydratase 1)
- PEMT (phosphatidylethanolamine N-methyltransferase)
- PGD (phosphogluconate dehydrogenase)
- PHACTR4 (phosphatase and actin regulator 4)
- PLP2 (proteolipid protein 2)
- PMPCA (peptidase, mitochondrial processing subunit alpha)
- PMVK (phosphomevalonate kinase)
- POGK (pogo transposable element derived with KRAB domain)
- POLR2J (RNA polymerase II subunit J)
- POLR2J2 (RNA polymerase II subunit J2)
- PPP1CA (protein phosphatase 1 catalytic subunit alpha)
- PRKAG1 (protein kinase AMP-activated non-catalytic subunit gamma 1)
- PRMT5 (protein arginine methyltransferase 5)
- PRRC1 (proline rich coiled-coil 1)
- PSAT1 (phosphoserine aminotransferase 1)
- PSENEN (presenilin enhancer, gamma-secretase subunit)
- PSMC3 (proteasome 26S subunit, ATPase 3)
- PTGES2 (prostaglandin E synthase 2)
- RASSF1 (Ras association domain family member 1)
- RHOG (ras homolog family member G)
- RPE (ribulose-5-phosphate-3-epimerase)
- RUVBL1 (RuvB like AAA ATPase 1)
- SH3BGRL3 (SH3 domain binding glutamate rich protein like 3)
- SLC25A40 (solute carrier family 25 member 40)
- SLC31A1 (solute carrier family 31 member 1)
- SLC35H1 (solute carrier family 35 member H1)
- SLC61A1 (solute carrier family 61 member 1)
- SLCO4A1 (solute carrier organic anion transporter family member 4A1)
- SMARCB1 (SWI/SNF related BAF chromatin remodeling complex subunit B1)
- SMU1 (SMU1 DNA replication regulator and spliceosomal factor)
- SP140L (SP140 like nuclear body protein)
- STIP1 (stress induced phosphoprotein 1)
- TAF4B (TATA-box binding protein associated factor 4b)
- THOC6 (THO complex subunit 6)
- TMEM230 (transmembrane protein 230)
- TRMT2A (tRNA methyltransferase 2A)
- UBE2M (ubiquitin conjugating enzyme E2 M)
- USP39 (ubiquitin specific peptidase 39)
- YIPF5 (Yip1 domain family member 5)
- ZFP36 (ZFP36 zinc finger CCCH-type)
- ZNF124 (zinc finger protein 124)
- ZNF195 (zinc finger protein 195)
